CPC015 ASC 24H-ouabain-10.0
Homo sapiens, Enrichr library LINCS L1000 Chem Pert

Set type: genes differentially expressed after treatment with a drug or compound
Resource: https://clue.io/

Up-regulated or higher (147):
- A2M (alpha-2-macroglobulin)
- A4GALT (alpha 1,4-galactosyltransferase (P1PK blood group))
- ADAMTS7 (ADAM metallopeptidase with thrombospondin type 1 motif 7)
- ADCYAP1 (adenylate cyclase activating polypeptide 1)
- ADRA1A (adrenoceptor alpha 1A)
- ANGPTL2 (angiopoietin like 2)
- ANKRD36BP2 (ankyrin repeat domain 36B pseudogene 2)
- AOAH (acyloxyacyl hydrolase)
- APOO (apolipoprotein O)
- AQP1 (aquaporin 1 (Colton blood group))
- ARHGAP28 (Rho GTPase activating protein 28)
- ARHGAP6 (Rho GTPase activating protein 6)
- ARRB2 (arrestin beta 2)
- ATG12 (autophagy related 12)
- ATXN1 (ataxin 1)
- ATXN10 (ataxin 10)
- B3GALNT1 (beta-1,3-N-acetylgalactosaminyltransferase 1 (Globoside blood group))
- BAG4 (BAG cochaperone 4)
- BBIP1 (BBSome interacting protein 1)
- BCAR3 (BCAR3 adaptor protein, NSP family member)
- BCL7C (BAF chromatin remodeling complex subunit BCL7C)
- BLVRB (biliverdin reductase B)
- BTN2A2 (butyrophilin subfamily 2 member A2)
- CA5BP1 (carbonic anhydrase 5B pseudogene 1)
- CACNA1D (calcium voltage-gated channel subunit alpha1 D)
- CALR (calreticulin)
- CASP4 (caspase 4)
- CCDC6 (coiled-coil domain containing 6)
- CCDC81 (coiled-coil domain containing 81)
- CCL25 (C-C motif chemokine ligand 25)
- CCND2 (cyclin D2)
- CD93 (CD93 molecule)
- CDK4 (cyclin dependent kinase 4)
- CDKN2A (cyclin dependent kinase inhibitor 2A)
- CEP104 (centrosomal protein 104)
- CES3 (carboxylesterase 3)
- CFH (complement factor H)
- CHTOP (chromatin target of PRMT1)
- CNIH1 (cornichon family member 1)
- CNTNAP2 (contactin associated protein 2)
- COA1 (cytochrome c oxidase assembly factor 1)
- COL5A3 (collagen type V alpha 3 chain)
- COL6A3 (collagen type VI alpha 3 chain)
- CPB2 (carboxypeptidase B2)
- CRKL (CRK like proto-oncogene, adaptor protein)
- CSNK2A1 (casein kinase 2 alpha 1)
- DBI (diazepam binding inhibitor, acyl-CoA binding protein)
- DCN (decorin)
- DDB1 (damage specific DNA binding protein 1)
- DDX28 (DEAD-box helicase 28)
- DDX4 (DEAD-box helicase 4)
- DKK3 (dickkopf Wnt signaling pathway inhibitor 3)
- DNAAF2 (dynein axonemal assembly factor 2)
- DPM2 (dolichyl-phosphate mannosyltransferase subunit 2, regulatory)
- DPYSL3 (dihydropyrimidinase like 3)
- DTNA (dystrobrevin alpha)
- DUSP3 (dual specificity phosphatase 3)
- DYRK1B (dual specificity tyrosine phosphorylation regulated kinase 1B)
- EED (embryonic ectoderm development)
- EI24 (EI24 autophagy associated transmembrane protein)
- ELAC2 (elaC ribonuclease Z 2)
- ENTREP3 (endosomal transmembrane epsin interactor 3)
- ERBB3 (erb-b2 receptor tyrosine kinase 3)
- EYA1 (EYA transcriptional coactivator and phosphatase 1)
- F7 (coagulation factor VII)
- FAM234B (family with sequence similarity 234 member B)
- FBLN1 (fibulin 1)
- FBXW10B (F-box and WD repeat domain containing 10B)
- FOXF1 (forkhead box F1)
- GATA4 (GATA binding protein 4)
- GDF2 (growth differentiation factor 2)
- GFRA2 (GDNF family receptor alpha 2)
- GLRX3 (glutaredoxin 3)
- GMCL1 (germ cell-less 1, spermatogenesis associated)
- GPR22 (G protein-coupled receptor 22)
- GREM2 (gremlin 2, DAN family BMP antagonist)
- GRK3 (G protein-coupled receptor kinase 3)
- GYS1 (glycogen synthase 1)
- H2BC4 (H2B clustered histone 4)
- HAVCR1 (hepatitis A virus cellular receptor 1)
- HNF4G (hepatocyte nuclear factor 4 gamma)
- HTATSF1 (HIV-1 Tat specific factor 1)
- IL16 (interleukin 16)
- ITCH (itchy E3 ubiquitin protein ligase)
- ITGA6 (integrin subunit alpha 6)
- ITGB5 (integrin subunit beta 5)
- KCNS3 (potassium voltage-gated channel modifier subfamily S member 3)
- KDM4B (lysine demethylase 4B)
- KERA (keratocan)
- KIF5C (kinesin family member 5C)
- KLHL26 (kelch like family member 26)
- KRIT1 (KRIT1 ankyrin repeat containing)
- L1CAM (L1 cell adhesion molecule)
- LIMCH1 (LIM and calponin homology domains 1)
- LINC00588 (long independently transcribed non-coding RNA 588)
- LOC220594
- LONP2 (lon peptidase 2, peroxisomal)
- LOX (lysyl oxidase)
- LSM14A (LSM14A mRNA processing body assembly factor)
- MARCKS (myristoylated alanine rich protein kinase C substrate)
- MATR3 (matrin 3)
- MBNL1 (muscleblind like splicing regulator 1)
- MPIG6B (megakaryocyte and platelet inhibitory receptor G6b)
- MYL9 (myosin light chain 9)
- NALF2 (NALCN channel auxiliary factor 2)
- NPAS2 (neuronal PAS domain protein 2)
- NPHS1 (NPHS1 adhesion molecule, nephrin)
- NR1H2 (nuclear receptor subfamily 1 group H member 2)
- NR4A2 (nuclear receptor subfamily 4 group A member 2)
- NUSAP1 (nucleolar and spindle associated protein 1)
- ODR4 (odr-4 GPCR localization factor homolog)
- OXSR1 (oxidative stress responsive kinase 1)
- P4HA2 (prolyl 4-hydroxylase subunit alpha 2)
- P4HTM (prolyl 4-hydroxylase, transmembrane)
- PNKP (polynucleotide kinase 3'-phosphatase)
- PNLIPRP2 (pancreatic lipase related protein 2 (gene/pseudogene))
- PNP (purine nucleoside phosphorylase)
- POLE2 (DNA polymerase epsilon 2, accessory subunit)
- PPP2R5B (protein phosphatase 2 regulatory subunit B'beta)
- PSIP1 (PC4 and SRSF1 interacting protein 1)
- PTK2B (protein tyrosine kinase 2 beta)
- PTMA (prothymosin alpha)
- PTPN6 (protein tyrosine phosphatase non-receptor type 6)
- PWP1 (PWP1 homolog, endonuclein)
- RAB2A (RAB2A, member RAS oncogene family)
- RAB3GAP2 (RAB3 GTPase activating non-catalytic protein subunit 2)
- RAD50 (RAD50 double strand break repair protein)
- RBMS1 (RNA binding motif single stranded interacting protein 1)
- SERPINA6 (serpin family A member 6)
- SFI1 (SFI1 centrin binding protein)
- SFN (stratifin)
- SLC30A3 (solute carrier family 30 member 3)
- SMC1A (structural maintenance of chromosomes 1A)
- STUB1 (STIP1 homology and U-box containing protein 1)
- SZRD1 (SUZ RNA binding domain containing 1)
- TAF1A (TATA-box binding protein associated factor, RNA polymerase I subunit A)
- TAF6 (TATA-box binding protein associated factor 6)
- TFPI (tissue factor pathway inhibitor)
- TICAM1 (TIR domain containing adaptor molecule 1)
- TIMM17B (translocase of inner mitochondrial membrane 17B)
- TNFAIP8 (TNF alpha induced protein 8)
- TNPO2 (transportin 2)
- TXNL4B (thioredoxin like 4B)
- UBAP2L (ubiquitin associated protein 2 like)
- UBQLN2 (ubiquilin 2)
- VWA7 (von Willebrand factor A domain containing 7)
- WASHC3 (WASH complex subunit 3)

Down-regulated or lower (170):
ABO, ACKR1, ADCY1, ADH5, ADORA3, AKAP10, AKAP9, AKR1C1, AKR7A3, ALDH8A1, ANGEL2, AP3D1, APOBEC3G, APOC4, APOD, APRT, ARHGAP15, ARMC9, ASGR2, ATF4, ATP2A3, ATP7A, B3GALT1, BHLHE40, BNIP1,
BRCA2, C14orf93, C19orf53, CALM3, CANT1, CASQ2, CCDC144A, CCKAR, CCL18, CCL5, CD164, CD3E, CD4, CD40, CD52, CD84, CDC14A, CDKL3, CENPC, CETN3, CFAP410, CLDN18, CLEC7A, CNGB1, COMMD9,
COPZ2, CORO1A, CR2, CREB1, CRYBB1, CRYGA, CRYGB, CRYGC, CSF2RA, CSNK2A1, CSPG4, CYLD, CYP2A7P1, CYP2W1, DAPK1, DBP, DCAF7, DCC, DCTN1, DDR1, DIAPH1, DICER1, DIO3, DLGAP4, DNAJC22,
DOCK9, DSG2, DTX2, DUSP22, DYNC2LI1, EEF1D, EHMT1, EIF3M, EIF5A, ELAVL4, EML3, EPRS1, EPS15L1, ERG28, FAM135A, FASTKD2, FBXL6, FIS1, FUBP1, FXR2, GART, GGA1, GHR, GJA4, GLOD4,
GNG5, GRIN2D, GRN, H2BC8, HBQ1, HDLBP, HESX1, HFE, HLA-DRB6, HMOX2, HS3ST3A1, HSD17B12, HSP90AA1, ID2, ID4, IFNW1, IFRD2, IFT122, IHH, IL6ST, ING1, JMJD7, KARS1, KCNH6, KCNJ13,
KCNJ14, KDSR, KIT, LILRA5, LYRM1, MISP, MOG, MPC2, NAV2, NPRL3, NR4A3, NUP133, NUP210, P2RY13, PACSIN3, PAFAH1B1, PAK4, PCLAF, PECR, PLEKHH3, PLS1, POLG2, PSMG1, PTPN21, RAB27A,
RADX, RETREG2, RRP8, S100A4, SNHG20, SPP1, SRC, STXBP2, TBX10, TCAF1, TCP11L1, TERF1, THAP11, TIMCC, TMEM258, TOP2A, TP53, TRIM2, UTP25, YIPF1
